# MCF7 AZ 960 1ΜM 24H

Organism: Homo sapiens
Source: Enrichr library Sciplex Drug Perturbation Signatures 2025
Set type: genes differentially expressed after treatment with a drug or compound
Resource: https://jaspar.elixir.no/

Up-regulated or higher (499):
ABCA12, ABTB2, ACTN4, ACYP2, ADAMTS17, ADAMTS19, ADNP, AGFG1, AHCYL2, AK1, AKAP10, ALCAM, AMMECR1, AMOTL1, ANKS1A, ANKS1B, AOC1, AOPEP, AP3D1, ARFGEF2, ARHGAP24, ARHGEF12, ARID1A, ARID5B, ARIH1,
ARRB1, ASDURF, ASTN2, ATF7IP2, ATG4B, ATG5, ATOSA, ATP2A3, ATP5F1A, ATP6V1C1, ATRNL1, ATRX, AUTS2, B4GALT1, BAG1, BAZ2B, BBS9, BCAS3, BCAS4, BCL2L1, BIRC6, BRAF, BRD10, BRWD1, BTBD7,
CA12, CAMK2D, CAMKMT, CAPN8, CAPZA1, CASK, CBR4, CCDC170, CCNI, CCNL2, CCNY, CCSER2, CD109, CDC42BPA, CDH18, CDK14, CDK17, CDK19, CDPF1, CDYL2, CEMIP2, CERS6, CFAP44, CHCHD3, CHFR,
CHORDC1, CLDN3, CLDN4, CLDN7, CLIC4, CNKSR3, COG3, COP1, COX6C, CPE, CPNE3, CREBBP, CRKL, CSDE1, CSRP1, CST3, CSTPP1, CTBP2, CTNNA1, CTNND2, CTSD, CYRIB, DCAF6, DCP1A, DDAH1,
DDB2, DDX5, DDX6, DENND1B, DIP2B, DLGAP5, DNAJC8, DNMBP, DOCK8, DPEP2, DPP9, DPYD, DRAM1, DSPP, DSTN, DTNA, EEF1A2, EEF1D, EEIG1, EFCAB14, EHD1, EHMT1, EIF4G3, ELOF1, ELOVL2,
ELOVL5, ENO1, ENSA, EPC1, EPS15, ERBB4, ERCC6L2, ESR1, ETFA, ETV6, EXOC2, EXOC4, EZR, FAM107B, FAM120A, FAM13B, FAM193A, FAM241A, FANCM, FBP1, FBRS, FGF13, FLNB, FLOT1, FNBP1,
FUT8, FXYD3, FZR1, GAN, GANAB, GATA3, GDF15, GDNF, GFPT1, GLCE, GLS2, GNAI3, GNAS, GNB2, GNGT1, GNPTAB, GNS, GPATCH2, GPHN, GPR137, GPR157, GPRC5A, GRB2, GREB1, GREB1L,
GRIK5, GSN, GSPT1, GTF2B, GTF2I, GUSB, H2AC6, H2BC5, H2BC8, H3C4, HAGH, HDLBP, HEATR5A, HECW2, HERC4, HNRNPK, HPS3, HRNR, HS3ST3A1, HS6ST1, HSPB1, IDH3G, IGFBP5, ILRUN, INVS,
IRAK1, IREB2, ITCH, JAK1, JARID2, JMY, KAZN, KCNK1, KDM1A, KDM5B, KHSRP, KIAA1217, KRIT1, KRT18, KRT8, KTN1, LARGE1, LARP1B, LARP4B, LDHA, LGALS3, LLGL2, LMNA, LMX1B, LPCAT1,
LRBA, LRP1B, LURAP1L, LYRM2, MACF1, MACROD2, MAGI3, MAL2, MALRD1, MAN1A1, MAP3K1, MAP4K3, MAPK10, MAPKAPK2, MBOAT7, MCC, MDM2, MDM4, MED13L, MED4, MEGF9, MEIS1, MGLL, MIB1, MLPH,
MNX1, MPHOSPH9, MPRIP, MPZL3, MRPL13, MRPL41, MRPS21, MRPS5, MSI2, MTM1, MUC16, MYBBP1A, MYH9, MYL12B, MYOF, NAA15, NAV1, NBEAL1, NCEH1, NCOA4, NDUFB10, NDUFV3, NEDD8, NEDD9, NFAT5,
NIBAN2, NICOL1, NOS1AP, NPAS3, NPC1, NPNT, NQO1, NRCAM, NRIP1, NUFIP2, OAZ1, OGDH, ORC4, OXNAD1, PACS1, PALLD, PAN3, PARD6B, PBX1, PDCD4, PDIA5, PDLIM5, PDXK, PDZRN3, PHACTR2,
PHB1, PHF3, PHLDA3, PHPT1, PICALM, PIK3C2A, PKM, PKN2, PLAA, PLCXD3, PLEKHA6, PLEKHF2, PLXNB2, POLH, POM121, PPL, PPM1D, PPM1E, PPP1CA, PPP1R13B, PPP1R13L, PPP1R2, PPP2R2A, PPP2R5E, PREX1,
PRKAR1A, PRKAR2A, PRKCE, PRKG1, PSD3, PSMD6, PTGES2, PTPN1, PTPN13, PTPN21, PTPRG, PTRH2, PUM1, PXDN, PYDC1, QRICH1, RAB11FIP1, RAB1A, RAB31, RABEP1, RABGAP1, RACK1, RAD23B, RAD54L2, RAD9A,
RALGAPA2, RALGPS2, RAPH1, RARA, RBM25, RBPJ, RC3H1, RDX, RET, REV3L, RGS12, RGS6, RHOD, RMND1, RNASEK, RNASET2, RPL13A, RPS15, RPS17, RPS5, RPS6KB1, RTF1, SCAF11, SCYL2, SEM1,
SEMA5A, SEPTIN9, SERINC5, SESN1, SETX, SF3B2, SFMBT2, SFXN5, SH3BP5, SHROOM3, SIAH2, SIPA1L2, SIVA1, SLC12A2, SLC19A2, SLC25A25, SLC38A1, SLC38A2, SLC9A1, SLCO3A1, SMURF1, SNED1, SORCS1, SPAG1, SPATA13,
SPATS2L, SPOPL, SPTSSB, SQSTM1, SRGAP1, SS18L1, ST3GAL4, STARD10, STARD13, STAT3, STK11, STK24, STK38L, STX5, SUGCT, SULF2, SYMPK, SYT1, SYT12, SYTL2, TAB2, TAF12, TASOR2, TBC1D8, TBC1D9,
TBC1D9B, TESK2, TFAP2C, TFF3, THSD4, TIMP3, TKT, TM2D1, TMEM87A, TNFRSF11B, TNKS2, TNRC18, TNRC6C, TOB1, TOM1L2, TOP2A, TOR1AIP2, TPD52, TPD52L1, TPM4, TPST1, TRAFD1, TRAM2, TRAPPC6B, TRIM24,
TRIR, TRPC4AP, TRPS1, TSC22D1, TSC22D2, TSG101, TSPAN15, TTC1, TTC28, TUBD1, UBA52, UBE2D2, UBE2H, UBE2R2, UBL4A, UBN2, UBXN1, UGCG, UGDH, USP47, USP53, USP9X, UXS1, VAV3, VEZF1,
VMP1, VPS13B, VTI1A, WASHC4, WDR1, WDR45B, WIPI2, WNK1, WSB1, WWP1, XBP1, XPR1, YAP1, YPEL2, YTHDF1, YWHAZ, ZBTB10, ZG16B, ZMYND8, ZNF138, ZNF217, ZNF394, ZNF644, ZNRF1

Down-regulated or lower (500):
RFC2, LGALS12, NT5C3A, ANK3, NT5C2, CEP192, ENOSF1, UTRN, NEBL, DNAJC5, TTF2, UBE2E2, GON4L, DHX36, CD58, MYCBP2, FREM2, UBAP2L, APP, DHX9, RPS16, CMTR1, EPPK1, SF3B1, WDHD1,
EIF2AK1, UBXN4, PARP4, TBK1, DYNC1H1, RGS3, ARL15, PTPN3, PAFAH1B1, TMEM164, ELF2, TOPBP1, ATXN7, SRBD1, NPM1, OSBPL1A, RBL1, PABPC1, MED12L, NSD2, DIAPH1, PFKP, UBC, DNAJC22, RFWD3,
CANX, MAP7, GLI3, TBC1D5, PRKRIP1, RPL28, CDC42SE2, KDELR1, GMPS, ARB2A, LCOR, TRIM56, MTSS1, LDLRAD4, TMED10, SMARCA4, RALY, PCED1B, MLEC, ZNF652, PPP6R2, TUBB, DIP2C, ATP5MC1, BST2,
MMS22L, SDK1, CALU, STRBP, SENP6, GFRA1, STT3B, RPL37A, PRDX5, RPS14, ARHGAP21, ACACA, NALF1, ORC5, SIPA1L3, IPO7, DNMT3A, PITPNC1, NIN, TMCC1, PMEPA1, CD9, KDM2B, TLN2, SEMA3C,
CPT1A, SPTLC2, TTLL10, VSIG10, SACK1B, PLXDC2, HECTD1, CENPF, RAD51C, SKA2, IGF1R, WASHC5, CLTC, MCM3, LAPTM4A, TNPO1, SMIM14, ANKRD28, TFF1, HNRNPA3, AVEN, LMBR1, GPATCH8, PRKCA, PKP4,
LCORL, WWC1, HACD2, RAB5A, DENND1A, ALMS1, STOX2, PPIA, POLE2, CENPP, E2F3, HSPA5, NSD1, GLG1, MYO5C, RPRD2, RPL38, RANBP2, NUCKS1, SLC9A7, ZNF148, UBE2Q2, SMARCC1, NFATC2, SLC4A7,
POTEF, HELLS, RNF216, CD81, SLTM, MIS18BP1, STMN1, PDIA6, GCN1, SERPINA3, ITSN2, PCBD2, CD276, AIG1, FANCI, RPL7L1, XYLT1, CTDSPL2, PLCB1, NIPSNAP1, TUBB4B, ATP2B1, NCAM2, CBX3, DNA2,
RHOBTB3, PCSK6, ZNF609, CACNG4, RPL6, SMG6, DNM2, EXT1, KLHDC4, GRHL2, AGAP1, STAT1, XPO1, CDC42BPB, GLYR1, AGR2, DCAF10, UBA2, ARHGAP10, KIF18B, EZH2, CCSER1, ERBB3, GALNT6, IFI6,
ECT2, NCAPG2, MAP3K5, PUS7, LARS1, TET2, HMGN1, RPN1, SMYD3, EIF3H, PSMB1, SLC39A6, ATAD2, CBX1, SIPA1L1, CYB561, RTN4RL1, CMSS1, CTPS2, TLE1, PPM1H, SLC7A2, PCGF5, HS6ST3, RPL30,
THADA, ATXN2, BRCA1, YWHAQ, GATAD2A, UGGT1, VRK1, DTD1, ACTG1, MGAT5, ADIPOR2, ZNF518A, RSBN1L, ATRAID, CBX5, CENPK, SNRNP70, SCARB1, POLK, SPPL2A, SCAI, ITGB4, PPP2R5C, TIAM1, CTCF,
ARHGAP35, PTPRA, MMS19, MGMT, NCOA3, BMP7, RAD21, ISG15, HLCS, PRKCSH, DERL1, ABCC3, SAP130, PCNX4, AKAP13, SCD, NR2F2, TCF7L2, RAD51B, GNA14, IFI27, PCYOX1, RPS18, KIAA0586, ACBD6,
EP400, PHIP, HACD3, CSNK2A2, UCK2, RPL15, NRP1, AIF1L, CNOT2, DNMT1, BARD1, NECAB1, FAM120B, ARID1B, RPS3, LGALS3BP, DIAPH3, THBS1, SASH1, BSG, OGA, BPTF, ARL8B, RBPMS, NHERF1,
CCT3, MAP4K5, WWOX, FCHSD2, AARS1, MCM7, MKI67, MIMS2, RBM33, APBB2, MTCL2, EPS15L1, NUP210, LDLR, ATP9A, MBTPS1, TMBIM6, PRKCH, NOL11, CADPS2, TBL1X, LATS1, KYNU, CCND1, STIP1,
IDH2, PRKDC, FANCD2, EIF3I, H3-3B, SLC35F5, RPL10A, PTPRE, INPP4B, QKI, D2HGDH, TRIM33, CLASP1, APLP2, PBX3, SH3D19, LIMS1, PRRC2B, SDC1, TMED8, MTG2, MAN1A2, CNOT10, USP32, BASP1,
VPS35L, TMEM178B, MACC1, MAST4, PARP1, EVL, FMN1, SKIL, KANK2, DTL, PEAK1, KAT6B, SERP1, TANC2, UBAP2, ZER1, FAM20B, RPS2, SRRM2, INF2, ANKRD11, STIL, WAPL, MASTL, ARSG,
MLLT10, VKORC1L1, L2HGDH, GLO1, RAB30, SCUBE2, TPR, MTDH, EIF2AK2, SMURF2, ARHGAP11B, EFL1, MYBL2, RPL11, TMEM150C, BRIP1, FAM120C, TFRC, PRRC2C, TATDN1, ZC3H14, SEMA4B, OAS3, NPLOC4, VDAC2,
CLASP2, WWTR1, MTCH2, H2AJ, CSE1L, BMPR1A, GCC2, YWHAE, DOCK1, CEP95, SGCG, P4HB, MCM4, UBTF, CALR, METTL15, IGSF1, RPL34, TRIM37, PFKFB3, ARID4B, TMEM192, ADAR, RERG, CSNK1A1,
RBM39, TRAPPC9, TUBA1B, SPIDR, NAP1L1, KNL1, YWHAG, WDPCP, SUPT16H, RBMX, DSG2, MCU, IQANK1, PARP14, NSMCE2, COX8A, ATL3, ATXN1, RABL6, TMSB4X, ABCB9, TAPBP, KMT2E, PGRMC1, PPA2,
HSPA8, SQLE, PTBP3, POLR1A, TRIP11, BRCA2, ANP32A, NIPAL2, MICU1, NSMAF, DGKH, HELZ2, PDS5B, MECP2, ECE1, CCDC125, SLC7A1, LOC112694756, DSCAM, SYNE2, IMMP2L, TBCD, TRIO, SRRM1, MYO5A,
MED13, GAPDH, NPRL3, ADGRG6, OIP5, TOP1, HSP90B1, JUP, RUNX1, TJP1, NOTCH2, SHISA9, ITPK1, PITPNB, HMGB1, RNF213, PAWR, IFITM3, TSPAN13, HMCN1, DCTN4, SIDT1, SIN3A, AMBRA1, BCL9L
